Gene list: TXN
Species: Homo sapiens
Database: Harmonizome dataset LINCS L1000 CMAP CRISPR Knockout Consensus Signatures
Description: thioredoxin. The protein encoded by this gene acts as a homodimer and is involved in many redox reactions. The encoded protein is active in the reversible S-nitrosylation of cysteines in certain proteins, which is part of the response to intracellular nitric oxide. This protein is found in the cytoplasm. Two transcript variants encoding different isoforms have been found for this gene. [provided by RefSeq, Oct 2011] (NCBI Entrez Gene Database, 7295)
Link: https://ncbi.nlm.nih.gov/gene/7295
Set type: gene perturbation
Association: gene-gene associations by differential expression of gene A following perturbation of gene B
Measurement: gene expression by L1000 assay

Increased expression (250):
TGFBR2, ENPP2, HPGD, AKR1C3, KIF2C, TPM4, B3GNT2, SELENOP, HACD1, TSPAN13, ANXA3, CD200, GNAS, METRN, IQGAP2, STXBP6, LPXN, S100P, TRAM1, PTGIS, TMEM47, DLST, CNTN1, SPP1, SELL,
ELL2, GALNT12, CHMP2B, SERPINA1, ZDHHC6, CAPN7, ANGPT1, FHL1, ALDH1A3, NPM1, CFI, EMX2, S100A8, CEMIP, MAP2K6, AKR1C2, IFRD2, EMP1, PHYH, ALDH1A2, MYO5C, SCAMP1, CPD, SLPI, F13A1,
IL6ST, ESD, SRSF1, ITGA6, OPN3, SNAP25, FOXA2, RAB23, SCP2, DMAC2L, RAB32, TFF1, BCL2A1, RPS5, PLP1, YIPF5, PIK3R1, ZNF586, SELENOT, PRR7, TMEM126B, CNOT8, CXCL3, XYLT1, CES1,
RSL24D1, ACYP2, CMTM6, ZNF589, DUSP2, RUBCNL, SGPP1, CHI3L1, CD59, TPRKB, ME2, LSM3, MFAP5, PDE8B, BTG3, UBE2E1, ZNF443, PLSCR4, RIOX2, PIGP, KRT19, ASPH, EIF5, STEAP1, VSIG4,
AK4, WDR48, PMAIP1, ADH5, PPID, PRMT1, ASRGL1, HEBP2, CEBPG, AREG, CD164, NMD3, ACP6, SPINK4, MAGEA12, CRK, UBR5, SPAG4, SLC7A11, RBM7, IGFBP2, B4GALT6, EHF, CTSZ, POLR2D,
HBB, EFNB2, RAD23B, BAALC, PRKCQ, ADAM28, LMBRD1, TIMM9, MS4A4A, RNF130, TAGLN2, ACP1, HS3ST1, CDS1, UGT2B28, RNFT1, AZIN1, PRNP, USP14, MEX3C, ZMYND11, PHACTR2, GPHN, PLIN3, TMEM260,
RARRES1, SMAD4, ELAVL1, DHRS3, GPM6B, STK24, BTF3P11, CAMK2N1, NPR3, SEPTIN6, KHDRBS3, MAGEA3, CXCL2, TMT1A, ALDH3A1, EIF1B, SLC9D1, CAPRIN1, SCARB2, AHI1, ZNF652, MAGOH, AP1S1, RCN2, TMEM243,
HSPA2, NEAT1, GDE1, ATG5, AKIRIN1, YAP1, YIF1A, CD14, TMEM242, AGPS, BCAT1, CCL14, RPL26L1, MYRF, EXOC5, ZMAT3, SCG5, ADCY3, MYL12B, MPPED2, ACTR10, SRP72, MEIS1, HIGD1A, SLC39A4,
ZBTB1, ADPRM, PRELID3B, ZNF165, PMP2, CRYL1, FCGRT, CST3, PRR5L, CD99, FUCA1, BEX1, DCK, AP1S2, PALS1, OXSM, KPNA4, TCEA1, PTER, LIPT1, ATP5F1C, CCNB1IP1, HSPA14, TNC, MEN1,
KLF9, PRPF18, S100A10, ZNF430, EAPP, MMP12, ARL6IP5, F2RL1, SRSF5, ARPC5, PTPN2, SCRG1, ELP5, NQO1, CD44, TPD52L1, LYRM1, BPNT2, GNA13, GPR37, CMC2, ERO1A, EPAS1, NEBL, PNO1

Decreased expression (249):
AQP3, CCL5, JCHAIN, IL7R, DEGS1, E2F2, IKZF1, DNAJA3, STC1, HSPA1A, IKBKE, CXCL14, TNFSF10, PLK2, CASP10, IFI6, IFI44L, NVL, NIBAN1, CXCL11, ENAH, IDO1, SCGB2A2, ISG15, RCBTB2,
IFIT1, GREM1, DYSF, COL5A2, FXYD2, MICAL2, FRZB, PBX3, CXCL10, VEGFA, TPSAB1, LIMCH1, CXCL9, COCH, CYP1B1, CKAP4, PIP, TIAM1, GPRC5A, LRRC15, PDZK1IP1, CALML3, CSGALNACT1, CD40, HSPB8,
MX1, SCGB1D2, PLXND1, IL32, SARAF, SLC6A8, FGL2, KRT14, PFKM, NFATC3, CTBP2, NID2, TARP, FAM13A, FBLN2, PIEZO1, ZNF395, APOBEC3B, NID1, SCO2, CPB1, RGS3, WARS1, BIRC3, ARHGAP29,
DOCK4, ARNT2, CANT1, NFE2L3, TUFT1, ADCY9, KRT1, NKG7, CNPY3, EIF5A, CHAC1, UCHL1, HLA-DQA1, MSMB, DEPP1, IFI44, GZMA, RSAD2, KLK3, OAS1, TRIM14, DLK1, AEBP1, AP3D1, CTSK,
MRPS2, HLA-DQB2, ABCC4, ARG2, JUP, GIMAP4, BCAP31, ACO2, TAPBP, ACP3, IFIT3, CFB, COL4A5, SOX9, COL9A2, PIK3CD, TBL1X, CRYM, LYPD3, SCPEP1, KRT17, ORC1, GNA11, KRT16, GMPR,
SIK1, SOCS1, SLC38A10, TMSB15A, KLK2, FKBP4, RAB8A, OAS2, PIN1, IGF2BP3, CNN3, PLXNB2, ASPN, JAG1, MAN1C1, GBP1, SPOCK1, RXRA, SDC1, CYCS, KAZN, ZNF217, IGFBP5, HOMER3, LRRC17,
ABCC5, KIAA0930, FBLN1, NCOA2, NUPR1, TCF20, ZMIZ1, PXDN, CST7, SLCO4C1, PARP8, PRG2, SIX2, AZU1, DAXX, TOB1, CRISPLD2, SHB, PRKAR1A, ACVR1B, BMP2, MGRN1, SDHA, PACSIN2, P3H2,
RAPGEF2, TPD52, MYBL1, PGAM1, RND3, TSPAN9, CCNB2, GZMK, SH2B3, CLGN, RAI14, RASGRP3, SLC6A3, TBCD, ADAM9, RIGI, VCAM1, DMXL2, APBB2, CAMSAP2, S100A7, RBM47, TMEM140, UBAP2, FSTL1,
MFAP2, LOXL2, WDTC1, AIM2, IFIH1, QSOX1, MMP11, PLXNC1, CYP4B1, GGT1, APOL2, ANK2, GLA, DCLK1, LHFPL6, ATXN10, ZFPM2, CAMKK2, SORBS2, DSG1, CYB5R3, SLC17A3, PDE10A, RTN1, PHTF2,
RGS5, PARP12, RNF5, SYNM, SLCO3A1, CX3CR1, PXDC1, HOMER2, GPX3, OASL, TRIO, ST6GALNAC2, ESYT1, P4HB, APOLD1, BPHL, CELSR1, CRELD2, RFTN1, NSFL1C, HCRT, ITGAV, IFIT2, CA2
